Gene list: mecamylamine-7263
Species: Homo sapiens
Database: Harmonizome dataset CMAP Signatures of Differentially Expressed Genes for Small Molecules
Set type: small molecule perturbation
Association: gene-small molecule associations by differential expression of gene following small molecule perturbation
Measurement: gene expression by microarray

Increased expression (99):
- AASS (aminoadipate-semialdehyde synthase)
- ABCC3 (ATP binding cassette subfamily C member 3)
- AEN (apoptosis enhancing nuclease)
- ARHGAP11A (Rho GTPase activating protein 11A)
- ARIH2 (ariadne RBR E3 ubiquitin protein ligase 2)
- ASF1A (anti-silencing function 1A histone chaperone)
- BRD4 (bromodomain containing 4)
- BTN3A1 (butyrophilin subfamily 3 member A1)
- C1S (complement C1s)
- CAPRIN1 (cell cycle associated protein 1)
- CD6 (CD6 molecule)
- CDKN1A (cyclin dependent kinase inhibitor 1A)
- CLCA1 (chloride channel accessory 1)
- CLUHP3 (CLUH pseudogene 3)
- COL3A1 (collagen type III alpha 1 chain)
- CTDSPL (CTD small phosphatase like)
- CTNND2 (catenin delta 2)
- DNAJC4 (DnaJ heat shock protein family (Hsp40) member C4)
- DPP4 (dipeptidyl peptidase 4)
- EIF4EBP2 (eukaryotic translation initiation factor 4E binding protein 2)
- EIF5A2 (eukaryotic translation initiation factor 5A2)
- FOXJ3 (forkhead box J3)
- FZD3 (frizzled class receptor 3)
- GABPA (GA binding protein transcription factor subunit alpha)
- GSAP (gamma-secretase activating protein)
- H2AX (H2A.X variant histone)
- HOMER3 (homer scaffold protein 3)
- HOXB5 (homeobox B5)
- HPS1 (HPS1 biogenesis of lysosomal organelles complex 3 subunit 1)
- HSPA2 (heat shock protein family A (Hsp70) member 2)
- ING2 (inhibitor of growth family member 2)
- IQCC (IQ motif containing C)
- IRF6 (interferon regulatory factor 6)
- IVNS1ABP (influenza virus NS1A binding protein)
- KDM4B (lysine demethylase 4B)
- KHSRP (KH-type splicing regulatory protein)
- KLHL3 (kelch like family member 3)
- LIG4 (DNA ligase 4)
- LNPEP (leucyl and cystinyl aminopeptidase)
- LRRC41 (leucine rich repeat containing 41)
- MAP1B (microtubule associated protein 1B)
- MAPK7 (mitogen-activated protein kinase 7)
- MCC (MCC regulator of Wnt signaling pathway)
- MDC1 (mediator of DNA damage checkpoint 1)
- METTL16 (methyltransferase 16, RNA N6-adenosine)
- MTAP (methylthioadenosine phosphorylase)
- MUC1 (mucin 1, cell surface associated)
- MYL4 (myosin light chain 4)
- MYO5A (myosin VA)
- NCOA3 (nuclear receptor coactivator 3)
- NFYA (nuclear transcription factor Y subunit alpha)
- NID1 (nidogen 1)
- NRP1 (neuropilin 1)
- NRXN3 (neurexin 3)
- NSD3 (nuclear receptor binding SET domain protein 3)
- OXLD1 (oxidoreductase like domain containing 1)
- PAGE4 (PAGE family member 4)
- PAX2 (paired box 2)
- PCDH7 (protocadherin 7)
- PEX7 (peroxisomal biogenesis factor 7)
- PKP3 (plakophilin 3)
- PMS2P2 (PMS1 homolog 2, mismatch repair system component pseudogene 2)
- PODNL1 (podocan like 1)
- POLR2D (RNA polymerase II subunit D)
- PPCDC (phosphopantothenoylcysteine decarboxylase)
- R3HDM4 (R3H domain containing 4)
- RAB3B (RAB3B, member RAS oncogene family)
- RHPN1-AS1 (RHPN1 antisense RNA 1)
- SAPCD1 (suppressor APC domain containing 1)
- SCN10A (sodium voltage-gated channel alpha subunit 10)
- SECISBP2 (SECIS binding protein 2)
- SERTAD3 (SERTA domain containing 3)
- SETD6 (SET domain containing 6, protein lysine methyltransferase)
- SLC11A2 (solute carrier family 11 member 2)
- SLC24A1 (solute carrier family 24 member 1)
- SLC26A6 (solute carrier family 26 member 6)
- SLC35C1 (solute carrier family 35 member C1)
- SLC41A3 (solute carrier family 41 member 3)
- SNAPC5 (small nuclear RNA activating complex polypeptide 5)
- STC1 (stanniocalcin 1)
- STYK1 (STY kinase 1)
- SUPT6H (SPT6 homolog, histone chaperone and transcription elongation factor)
- TBXAS1 (thromboxane A synthase 1)
- TGOLN2 (trans-golgi network protein 2)
- TIMM17A (translocase of inner mitochondrial membrane 17A)
- TLE3 (TLE family member 3, transcriptional corepressor)
- TMBIM1 (transmembrane BAX inhibitor motif containing 1)
- TMC6 (transmembrane channel like 6)
- TNFRSF25 (TNF receptor superfamily member 25)
- TOMM22 (translocase of outer mitochondrial membrane 22)
- TTC38 (tetratricopeptide repeat domain 38)
- TXLNG (taxilin gamma)
- UBE4B (ubiquitination factor E4B)
- VAC14 (VAC14 component of PIKFYVE complex)
- WHR1 (winged helix repair factor 1)
- WHRN (whirlin)
- ZFYVE9 (zinc finger FYVE-type containing 9)
- ZNF473 (zinc finger protein 473)
- ZNF75D (zinc finger protein 75D)

Decreased expression (100):
- AFAP1 (actin filament associated protein 1)
- ANKFY1 (ankyrin repeat and FYVE domain containing 1)
- APH1B (aph-1B gamma-secretase subunit)
- ARMC6 (armadillo repeat containing 6)
- ASB7 (ankyrin repeat and SOCS box containing 7)
- ATG16L1 (autophagy related 16 like 1)
- BIK (BCL2 interacting killer)
- CBX7 (chromobox 7)
- CCDC88C (coiled-coil and HOOK domain protein 88C)
- CCNE1 (cyclin E1)
- CCP110 (centriolar coiled-coil protein 110)
- CDC42EP1 (CDC42 effector protein 1)
- CENPQ (centromere protein Q)
- CEP70 (centrosomal protein 70)
- CHAC1 (ChaC glutathione specific gamma-glutamylcyclotransferase 1)
- CNN2 (calponin 2)
- COG4 (component of oligomeric golgi complex 4)
- COLGALT2 (collagen beta(1-O)galactosyltransferase 2)
- CSGALNACT1 (chondroitin sulfate N-acetylgalactosaminyltransferase 1)
- CUL9 (cullin 9)
- DCLRE1B (DNA cross-link repair 1B)
- DHX35 (DEAH-box helicase 35)
- DHX8 (DEAH-box helicase 8)
- DIP2A (DIP2 acetate--CoA ligase A)
- DLL3 (delta like canonical Notch ligand 3)
- ELP6 (elongator acetyltransferase complex subunit 6)
- EPHA4 (EPH receptor A4)
- FSTL3 (follistatin like 3)
- GMIP (GEM interacting protein)
- HDAC5 (histone deacetylase 5)
- HOXC8 (homeobox C8)
- IFIT2 (interferon induced protein with tetratricopeptide repeats 2)
- IL4R (interleukin 4 receptor)
- KBTBD4 (kelch repeat and BTB domain containing 4)
- KIF13B (kinesin family member 13B)
- KLHDC4 (kelch domain containing 4)
- KLK5 (kallikrein related peptidase 5)
- KRT4 (keratin 4)
- KYAT1 (kynurenine aminotransferase 1)
- LRFN4 (leucine rich repeat and fibronectin type III domain containing 4)
- LZTR1 (leucine zipper like post translational regulator 1)
- MAP4K2 (mitogen-activated protein kinase kinase kinase kinase 2)
- MCM9 (minichromosome maintenance 9 homologous recombination repair factor)
- MPP1 (MAGUK p55 scaffold protein 1)
- MXD3 (MAX dimerization protein 3)
- NAGPA (N-acetylglucosamine-1-phosphodiester alpha-N-acetylglucosaminidase)
- NALF1 (NALCN channel auxiliary factor 1)
- NAT9 (N-acetyltransferase 9)
- NBEAL2 (neurobeachin like 2)
- NOC4L (nucleolar complex associated 4 homolog)
- NPR3 (natriuretic peptide receptor 3)
- NR3C2 (nuclear receptor subfamily 3 group C member 2)
- ODF2 (outer dense fiber of sperm tails 2)
- OLFML2A (olfactomedin like 2A)
- ORAI3 (ORAI calcium release-activated calcium modulator 3)
- OTUB2 (OTU deubiquitinase, ubiquitin aldehyde binding 2)
- PAQR4 (progestin and adipoQ receptor family member 4)
- PARP12 (poly(ADP-ribose) polymerase family member 12)
- PIGL (phosphatidylinositol glycan anchor biosynthesis class L)
- PIGZ (phosphatidylinositol glycan anchor biosynthesis class Z (Gwada blood group))
- PIP5K1C (phosphatidylinositol-4-phosphate 5-kinase type 1 gamma)
- PLA2G15 (phospholipase A2 group XV)
- PLEKHA1 (pleckstrin homology domain containing A1)
- PLEKHO2 (pleckstrin homology domain containing O2)
- PPP1R13B (protein phosphatase 1 regulatory subunit 13B)
- PPP1R13L (protein phosphatase 1 regulatory subunit 13 like)
- PTPN6 (protein tyrosine phosphatase non-receptor type 6)
- RNF121 (ring finger protein 121)
- RNF25 (ring finger protein 25)
- RPL23AP32 (ribosomal protein L23a pseudogene 32)
- RPS6KA4 (ribosomal protein S6 kinase A4)
- SAMD9 (sterile alpha motif domain containing 9)
- SERPINI1 (serpin family I member 1)
- SLC25A40 (solute carrier family 25 member 40)
- SLC29A3 (solute carrier family 29 member 3)
- SLC2A6 (solute carrier family 2 member 6)
- SLC35H1 (solute carrier family 35 member H1)
- SMA4
- SMARCAL1 (SNF2 related chromatin remodeling annealing helicase 1)
- SMG1 (SMG1 nonsense mediated mRNA decay associated PI3K related kinase)
- SNX15 (sorting nexin 15)
- SOX12 (SRY-box transcription factor 12)
- ST6GALNAC2 (ST6 N-acetylgalactosaminide alpha-2,6-sialyltransferase 2)
- TAB1 (TGF-beta activated kinase 1 (MAP3K7) binding protein 1)
- TCTA (T cell leukemia translocation altered)
- TCTN2 (tectonic family member 2)
- TIMM50 (translocase of inner mitochondrial membrane 50)
- TRAPPC14 (trafficking protein particle complex subunit 14)
- TRIM9 (tripartite motif containing 9)
- UGGT2 (UDP-glucose glycoprotein glucosyltransferase 2)
- USP27X (ubiquitin specific peptidase 27 X-linked)
- XK (X-linked Kx blood group antigen, Kell and VPS13A binding protein)
- XPNPEP3 (X-prolyl aminopeptidase 3)
- XRCC1 (X-ray repair cross complementing 1)
- ZBED1 (zinc finger BED-type containing 1)
- ZBTB25 (zinc finger and BTB domain containing 25)
- ZBTB48 (zinc finger and BTB domain containing 48)
- ZFHX3 (zinc finger homeobox 3)
- ZFYVE16 (zinc finger FYVE-type containing 16)
- ZNF134 (zinc finger protein 134)
